Organism: Homo sapiens
Source: Harmonizome dataset NIBR DRUG-seq U2OS MoA Box Gene Expression Profiles (part 2 of 2)
Set type: drug perturbation
Association: gene-drug perturbation associations by differential expression of gene following drug perturbation
Measurement: gene expression by RNA-seq

Decreased expression, continued:
EID2 HPS4 MRPL40 PELO HERPUD1 KLHDC2 TIMM22 MORF4L2 PRAG1 MRPL9 MIER2 VAPA KIF11 RIOX1 EMG1 TOE1 SLC2A1 RANGAP1 OXA1L TPRA1 PHF5A AP1M1 CREBBP RAP2B PHAX
SMAD3 PLK1 ORC5 DIDO1 FANCE PINX1 NTMT1 AXIN1 PLCXD1 TOMM70 NLE1 JADE1 TLE3 POC1A TIPE1 SIN3A ZFP64 SLC52A2 BIN3 TNRC18 MRGBP TELO2 E4F1 PNMA6A SPATA33
RBM4 CD70 LSM14B RABIF SACK1D DNAJA2 SF3B4 CSTF2T FOXF2 EZHIP NAT10 RBM22 RBBP6 THOP1 CHAF1A ZNRF1 AP5B1 MED12 ZC3H14 WNT6 ARVCF SAFB2 TRMT2A ZNF384 APOLD1
EXOSC6 NXF1 SIRT7 NCAPH CSDC2 BRF2 TRIM16 RRP12 FBXL15 PSMD3 KIF2C GTPBP2 RPL7A CCDC22 CCNJL SMTN RTL10 NINJ1 ARFIP2 RUNX1 MIEF2 PIAS4 ZSCAN29 KLHDC8B RBM42
ESPL1 PBDC1 PPFIA1 ATXN7L3B SOX12 ATAD5 LONP1 TLNRD1 PPM1D MMADHC SNRPA1 CCDC32 DDX54 TMEM223 DDX24 GPAT4 HYLS1 PPP2R2A IRS1 NCAPD2 C6orf136 UMPS SRSF1 PHGDH CCAR2
JMJD4 PACSIN2 RNF220 HNRNPH2 NR2F2 POLR1A TWNK EMC6 NSMCE3 EIF2S2 MRM3 MCM6 RBM10 DNAJB12 SAV1 PRKAB1 EZR PLAGL2 TMEM127 FAM120B CSE1L PNN PTCD3 SRSF2 TMEM200C
TMEM177 ANKRD54 ACKR3 CLK3 APPBP2 FOXS1 BRMS1L PAFAH1B2 WDR26 MCM4 EXOSC3 SRRM5 TRPC4AP GET4 MRPL15 POLR3D RSRC2 FBXO5 MSRB1 NAIF1 ASAP1 RIPK1 TTC1 PHLDB2 GOPC
PPP4R3A ZW10 LTV1 PHF13 OTULIN INTS14 MAPK7 VEZF1 PMM1 CCDC85C JAGN1 PQBP1 SCAND1 TSEN54 MRPL12 RPL23 LMO4 RABGGTB GINS2 PTPN1 RARA POLR2D SEC16A NFKBIA TIMM9
CITED2 HNRNPU RANBP3 KRT75 AIMP2 MALSU1 NR1D1 C1orf35 PCGF1 KRI1 UCK2 HIRIP3 VPS18 SOX9 JUN AMMECR1L CCDC127 DMAP1 YIPF5 SETD2 THUMPD3 ZNF622 KLHL25 LSM10 RAB32
PPM1G KANSL2 TFG HMOX2 CCNO COG1 IRGQ SLC25A19 TNS1 VDAC3 GNB1L REXO4 RBM8A POGZ SLC25A32 AAR2 ALKBH4 CTDSP2 ARHGEF7 RELA CHMP6 MRPL46 CYB561D2 INTS9 CLTC
PNRC2 TUFT1 TMEM97 TMEM186 DSN1 WNT11 SLC61A1 TBC1D2 MAGEA1 IER5 EPHB3 EIF5 HACL2 HSD17B4 CDK1 UBIAD1 BCL11A MAVS NUP98 MRPL17 DCUN1D5 SCHIP1 CHKA SURF6 PPIF
MED14 ARL4D HOXC11 KDM5A CTNND1 TLK2 SRPK2 RAP1B EIF1 MIURF PHF20 FAM222B SETD1A KCNN4 CDC27 RAB11FIP4 EIF2S1 SLC25A28 IGBP1 MOGS TTF1 TPGS1 DKC1 FAM111A FOXK2
NOL11 SEPHS2 MAGEA12 MOV10 NAA60 TOR1AIP2 HSDL1 DCAF16 TPR ARF1 PEX11B NFKBIE ZNF7 FLYWCH1 CTDSP1 LENG1 ADIPOR2 PIF1 RFC5 STX18 PLXNB2 ZBED8L MAP3K4 TSSC4 TMEM138
MAGEA3 RNASE3 ELMO2 MVK MED20 ACSL3 ARFGAP2 AMOTL1 PIAS1 EIF4E2 WDR6 CDC42EP3 ZNF668 MRPL10 RAD54L2 SLC39A3 SNRPG ZNHIT6 EMILIN2 WBP1L CDPF1 RBM4B GORASP2 GRSF1 NSFL1C
EXO5 LDLRAP1 HIF1AN HBEGF NIT1 DTX2 DAB2 SON MED15 CDAN1 DNAJC21 SRSF5 TRAPPC4 MAD2L1BP MCAT CASTOR1 TTI1 ALKBH3 DEPP1 TANC2 ESCO2 TSPYL5 AP5Z1 UBAP1 NOTCH2
ZBED4 MED19 IREB2 STAU1 AURKC GRPEL2 MRPL18 PET117 SS18 MARK3 SNRNP40 HERPUD2 RFC4 ASB1 MAPKAPK2 IFNGR1 TM2D2 ZBTB45 MRPL54 GPBP1 PTCD1 MSMO1 EXOC3 SND1 ATG4B
EHMT1 ERAL1 CHST10 GNL3 TEDC2 CNOT8 ASB6 ALKBH2 ACIN1 TIAM2 PML SYDE1 HMX2 CCDC9B CSK SIAH2 EMC8 INHBA MED4 RAB24 ZNF3 TBCC RAD51 PKNOX1 ZNF609
CPSF4 PISD MRPS9 LCMT1 COMMD7 CSRNP2 EEPD1 CTCF PHLDB1 USP36 FOXJ2 POLR2B TRMU CIAPIN1 NDEL1 PRPF6 DAPK3 SHB RING1 ATP6V0D1 SEMA4C DHODH NR2C2AP TP53BP1 SDF2L1
RACGAP1 FXR1 OPA3 KIAA1671 TPST1 LEMD2 USP1 SF3B3 DHX57 NOL7 IVNS1ABP STK11 KIF18B BCL2L1 WDR46 DERL2 KIF20A TRIM26 EIF1AD INSIG2 UBN1 NOP2 NUBP2 EEF1AKMT4 ABHD10
PPP2R5D CARHSP1 IGF1R OGFOD1 BAIAP2 PLEKHF1 SUPT7L RECQL5 NPLOC4 SEMA4B TMEM41A TRIM3 RNF25 TEF DDX5 ARPC5L AJUBA ZCCHC24 SMIM26 SELENOO IBA57 ISCA2 CEBPD ATRIP CREB1
IFFO2 HMCES GOLPH3L TEDC1 EIF2B4 RRAGC HDAC7 CDK9 ZFP36L1 MAK16 RETREG3 TRA2A HSPB8 MAP1S NUDT19 ERVK3-1 BRD4 SLC12A7 MXD3 PUM2 ZNF394 MEAK7 NOL12 RBM28 ACOD1
RAB1A GMNN UBAP2L HSPA14 NISCH HMGCS1 RAB3GAP1 NAGK CEP85 SNX8 TMEM203 MISP ARF6 BAK1 RETREG2 AHNAK2 ARHGAP10 CREB3L4 MRPL30 RAB10 MON1B PDCD7 HMOX1 VAPB FAAP24
KAT7 SPOUT1 SPAG7 TNFRSF10B SLC35C1 RASSF7 MYC SMARCD2 IKBKG TMEM222 SPATC1L FBXO28 DUSP8 KPNA6 NUAK1 SH3BP5 SLC25A44 HMGCR USP9X URB2 USP22 RBM48 PATZ1 DCP1B TLCD3A
THAP4 NOC4L NPRL2 YDJC MTMR14 PPP1R10 JOSD1 TTLL4 DENR C2orf42 TUT4 NAF1 ZFPL1 DTL TAOK1 TRIM32 CLSPN CENPA HMG20A CYTH3 ARCN1 WAPL SLC26A6 HOXA11 NTHL1
SLC1A5 BRD3 NUP214 DPH7 SIX5 SNIP1 KCTD10 COASY RNF40 FBXO42 EIF1B NEK2 CAPRIN1 CLPX RBMX2 TTPAL ELP5 TMEM185B EFNA3 PPP4R2 ELP3 MPV17L2 RPUSD3 CCS NCKIPSD
LIN9 WDR18 TM4SF1 SNAPC1 USP48 SETDB1 HAT1 FEM1B TULP3 EAPP ARGLU1 NUP54 MED13 GIT1 METTL4 SRRD TXNDC11 PPIL2 TPRG1L CLDN4 STK17A KIF5B ZNF644 ZC3H3 GPANK1
TYW2 CGGBP1 MPST WASHC2A EXT1 TBP C1orf174 PLEKHG2 GSK3A PFDN1 ATMIN WDR74 MKS1 DENND5A RAB29 TREX1 RBM39 SNX2 CDR2 SLC25A17 SNAP47 NUFIP2 CLTA KHDRBS1 LRRC59
GNAI1 GSDMD ZNF787 TMPO CDC42SE1 RMND1 CASKIN2 EXOSC10 GTF2F1 SRGAP2 RNF149 NRBF2 BOLA1 GNAI3 CNKSR3 ZRANB1 WEE1 GINS3 TCHP EIF6 FUNDC1 ZNF239 EME1 KNSTRN SMURF1
HOXC13 ZFHX4 MRPL20 ZNF689 ACD RCCD1 TERF2 CCDC174 POLR3C TBC1D10A CCNL2 PLEKHO2 TMEM60 SEC23IP PSMD14 TEAD4 SERBP1 MICU1 MOGAT2 RAD21 DPH5 TTC5 SPHK1 THG1L TLE1
TXLNA MED8 CSTF3 POGK ZNF451 FNTA RTN4R AUNIP KLF6 UTP18 SYVN1 MIMS1 ST6GALNAC5 BCL10 UBALD2 AK8 SUOX PAX5 TMEM170A ZDHHC5 NELFA TNIP2 CNOT2 MLLT1 INO80B
HILPDA IPPK POMGNT2 ZNF335 FZR1 OGDH SMNDC1 RNF121 ZNF16 CARD10 ZNF446 NRBP1 ZNF346 BBC3 GNG5 PPP2CB MKRN2 FASTKD5 DYNLL1 RAB14 CACFD1 KLHL42 MAGED4B UTP3 SMC4
TRMT10C PSME4 BEX4 TRAPPC12 AFTPH EED TNNT2 SNAPC4 ASPSCR1 TMEM263 PHKG2 ARHGAP11A BFAR NEURL1B EIF5B TARBP2 MAGEA6 SPATS2 CBX8 TBPL1 EFNA4 TXNL4B FAM47E-STBD1 RMI2 ERCC3
CHAF1B PRPF38A NOA1 PHLDA1 HELZ HMBS RALGAPB BRD1 BNIP1 MCMBP SRXN1 UBE2O ZNF404 PYDC1 NMT1 SHISA9 CCDC134 RITA1 WHR1 ARHGEF2 POLR2H BLM ZNF747 MIDN MTMR12
YLPM1 UQCRFS1 LETM1 TCF15 ZMIZ1 UTP14A TRIP12 SERTAD2 DCTN5 HPS6 STAM ZNF74 MYO9B CSNK2A2 HDDC3 NSDHL HOXB3 NFKBIL1 NFRKB CHMP1A MPLKIP SPG7 CTDP1 KTI12 CLUH
ZNF766 BTBD10 SUPT16H DDIT3 BAZ1B IQSEC1 AHNAK PHETA2 RNF169 WWP2 PDCD11 ORC6 ELOVL5 POLR3H INCENP ANP32A SQLE ARFRP1 MRPL55 EIF4ENIF1 RAB34 LAMA5 RNF115 MAX COPS2
EHD1 E2F6 CDK13 THOC6 TGFB2 MBLAC1 TRIR TNS3 MRPS5 NR3C1 PI4K2A IMMP1L BRIX1 TBC1D25 CYTH1 NFIL3 MRPL57 ARID5A ZKSCAN2 DDX6 IFNGR2 DHX36 HNRNPR CAND1 EIF4B
SPRYD4 SNX21 WDR5 AFDN TOM1 ZNF317 CCDC34 BHLHE40 UTP23 CUL1 WDR59 AGFG1 USP47 NRF1 DNAJA3 PGM3 ZRANB2 MFN2 STARD8 SNUPN NCBP3 NAT14 FAF2 ADO PIGC
PANK4 GTF3C1 ORC4 CEP89 DYRK2 YY1 EDC4 FBL TGFB1I1 NDST1 HINFP METAP1 CCDC97 VPS37C ZNF584 TSKU SFT2D3 FKBPL PSMC2 MAP3K14 LYPD1 SERP1 TADA2B LBHD1 NIF3L1
BLOC1S5 FOXP4 GLI2 HMGXB4 DDX10 DOHH DLC1 MAPK14 CPTP RBMX GFOD2 LOC102724023 VMP1 PLCD1 PIP5K1A KDM4A DMAC1 DNAJC30 MADD NFKB2 SNRPB ZNF768 MYORG FAM110A ARFIP1
NACC2 MTUS1 TJAP1 HOXC6 MCM10 SETX MTG2 ADORA1 PRPF3 SRRT MDFI TICRR RRAGA LRRC8A MBD1 GSK3B NGDN SMAD6 MORC2 SUPT20H NFYC SDSL NOL9 TGFBRAP1 TRADD
FAR1 PREB CXXC5 HMGB3 DBF4 TNRC6B ANKRD11 SCAF1 GIGYF2 CENPE ZNF133 SMURF2 FOSL1 UAP1 MPHOSPH6 CCDC71 DGAT2 TNIP1 EIF3B MAST3 ATF4 PSEN1 FBXL3 ZNF83 FAM20C
ACOT2 MED22 ESS2 PPHLN1 BORCS5 IDI1 MYO1B C5orf24 RSAD1 CDK11B KRT80 YTHDC1 FITM2 ZMYND8 FANCG ZNF830 ZSCAN9 CKAP2L PUM1 TMEM51 MAP3K7 C4orf46 ARHGEF40 SSC4D ASB8
NCALD PBK JKAMP PRPSAP1 ZFYVE27 CPT2 ZNF740 PYCR3 GPR162 ELFN1 ANKRD13D STK17B DNAJC11 DHX38 TGIF2 DDX11 POU2F1 TENT5B GPBP1L1 DBN1 SLC10A3 UNC50 RPTOR CNOT10 PIMREG
TOB2 TRIM35 DNMBP ING3 LSG1 SLC35A4 SKI TMEM121 NANP MEX3A LGALSL CALCOCO2 GTF2B NEDD9 PRDM2 MYT1 NUP85 VASN CUL4A MFN1 UBE2T PPID BAHD1 SATB2 NECTIN4
LRIG3 MAB21L4 PRKCZ ZNF850 VKORC1L1 SOX18 KLF16 ZBTB35 MPHOSPH9 ATF7IP EXOSC7 RPUSD4 KIF1B RAB23 SQSTM1 PTBP1 ARFGAP3 DDX42 KLHL9 UBE2R2 RAMACL CHMP4C METTL23 KTN1 NUP153
TBKBP1 ARMCX3 RIMS3 TTC31 DDX23 PWP2 POLL BANP VEGFA WIPF2 ZFYVE26 C6orf47 RBM25 TBC1D10B RUNDC1 CBX5 DUSP7 CDC42EP2 MTERF1 RIPK2 TMEM250 RAB5IF BUD13 RNF8 AIFM2
MED16 NFYA WASHC1 HSPBP1 TRIM56 VIRMA CHSY1 GUCD1 YEATS2 GMEB2 PRPF38B BRAT1 NECTIN2 PPRC1 PER3 ANKLE2 CCDC6 TBC1D22B RAB40C VRK3 DCP1A TARS2 IVD BRD8 UBR5
SHOC1 PRRC2C MRTO4 OCEL1 POLR3A SRP54 PHC2 USP24 FBXO21 ANKHD1-EIF4EBP3 USP19 PRRC1 RAB7B IRF2BP2 SPECC1L AP4M1 GEMIN6 TCF7L2 UTP25 LRP6 DDX3X SCO1 APTX DCLRE1B PELP1
CEP78 KBTBD6 NDE1 MOCS3 CAB39 DCAF7 BCL9 MSL1 YTHDF3 ACOT1 STIL FLYWCH2 BNIP2 MN1 MSH6 RNF138 TUBB2A DLST DLGAP4 USP21 EP300 RAB9A DNAJC2 INTS2 FIZ1
MAPK6 HCFC1 KIF15 BTRC TBL3 ECSIT OTUB1 KCNK1 RELB IFRD1 FAM241B TMEM69 ETF1 PRMT6 ARMC8 ARMC1 RDH14 GPATCH4 STK38 DGCR8 DR1 UBAP2 CBR1 TBC1D14 PRR14
INAFM2 FLCN KHNYN GIGYF1 MTMR3 ZSCAN32 DDX27 RCAN3 SFR1 ROCK2 RECQL4 ELOVL1 DDX55 HOOK2 RHPN2 ELOVL6 STRADA NCOA3 ZNF174 FBH1 PICK1 PHIP COIL TCEAL8 CAMSAP1
EIF2AK2 C8orf58 MARK4 SIAH1 ZBTB42 ZDHHC7 ZNF599 NRIP1 TUBB2B DPEP2 WBP11 TRAF6 COMMD2 USP42 ABHD17B POM121C CWC25 C15orf61 POLD3 ZBTB22 DSTYK MYO9A RNF166 TERF2IP NBPF1
NIPSNAP2 TOP3B NF2 HNRNPA1 NSUN4 NIP7 IPO7 TRIM11 VDAC2 ZNHIT2 GOSR1 NEIL3 GEMIN5 ABL1 SRSF6 INAFM1 RCC1 MRTFB ZNF260 SMARCAD1 BET1 PAOX TBL2 SEC24B RAPH1
TRIM68 AP5S1 DGCR2 ZMYM3 SF3A2 HERC2 ZNF248 FEM1C BRICD5 GOLGB1 TP73 BTBD7 PRPSAP2 ELAC2 HTD2 PDLIM7 ARG2 CBFA2T2 R3HCC1 C1QTNF2 MTHFSD PPCDC AURKAIP1 BRD7 LRRC20
PRR5 ZNF281 TBC1D23 CRMP1 ZNF496 GMEB1 PPY RDX ZNF71 ZNF134 SSBP2 OXSM GATAD1 REPS1 COMMD3 LANCL1 ALPK2 CARD16 TMEM39B FBXL18 FBXW2 TNFAIP1 CFLAR OGA ATXN7L2
E2F2 JARID2 EDC3 KLF10 RCC2 SACK1H DHX35 XRN2 ADGRE5 SERTAD4 CCSER2 OSBPL5 IRF3 GTF2H4 ARL5B CRK CDC25A BORA FDFT1 LRFN3 CSNK1G1 POLGARF SYS1 TEX264 WDR76
UTP20 POLR1B ELP6 RAB2A GLI3 RAB18 ROGDI ZC2HC1A NUDC CCDC77 WDR24 COG2 BUB3 DHRS13 AKAP9 CDKN1B KATNB1 SCAMP2 TCEAL4 MRPL45 TBC1D24 ZSWIM1 RUNX2 VTA1 ERRFI1
GOLGA2 CPLANE1 KLF13 CSNK1G3 ASAP3 COX19 SF1 KIF2A DELE1 NES TTC23 TAF6L STK11IP PIM3 VPS37B CASP6 KIAA0232 DTNBP1 LEPROTL1 GINS1 RAP1GAP2 NLRP2B ISY1-RAB43 TP53BP2 TFCP2
ZNF503 TESK1 SIK3 PHLPP1 CLCF1 CC2D1A ZNF263 TNRC6A SENP2 ZNF627 NADK2 CDC123 TOM1L2 TBC1D13 SMIM3 STAG2 RTKN RRP8 SUPT6H ARMC6 HRCT1 SDR42E1 SLC2A6 DHX8 RHBDD3
FANCA SUPV3L1 ZNF45 AKIRIN2 CROT SOX17 ALAS1 KBTBD4 ERCC6 ALS2 UBE2G1 TGFBR2 LRRN1 RELL1 SLC25A38 NUF2 FOXO6 ZNF529 TRIM7 ZNF827 RBM7 SRI MPP2 PPM1A BLOC1S2
COA3 KAT6A SERPINB8 MMS19 SERPINB6 CDK5R2 EPM2AIP1 EIF4A2 FYN TP53INP1 NLRX1 PPP1CC TMEM18 DNAJC7 ZBED1 MRPL32 CLCN6 TRAFD1 SMCHD1 TMEM70 IKZF5 SEC14L1 PITX2 AXIN2 C1orf52
ZCCHC10 ASF1A DYNC1LI2 SLC1A4 PRC1 CCM2 SMAD5 DENND4C DDX20 TMEM39A GPATCH3 HMGCL FAM3A CTDSPL BLOC1S6 INKA1 ZKSCAN1 ZNF706 DDX51 PDGFA IFNAR1 PPIG AATF BCL7B DOLK
ACVR1B UTP6 NUMB INO80C PRR14L PDCL ASTN2 COQ9 WDHD1 ERCC6L HDAC5 BPTF ZBTB48 ABCB9 PRRC2B PANK2 DTD1 PIGV FAM120C MYD88 HOXA10 CNEP1R1 ZNF514 ENKD1 DRC4
CCDC82 BUB1 NUMA1 MSTO1 RPAIN PLEKHO1 NFATC3 CDC42BPA EMSY FGFR2 PLIN2 PFKFB4 CALCOCO1 SIRAL1 MDM4 WDR73 SLC66A1 SHPK PLAA ZNF691 DCBLD2 BCAS2 KANK2 ZNF276 C6orf89
STARD13 WDFY3 GMPPB MEF2D PYGO2 TOR2A RUFY1 RRS1 ARRDC2 ZNF397 MAML1 PSMD12 EML4 PDE4A SLMAP ZNF473 REV1 RBL1 SMG1 PI4KB ANAPC4 PDP2 NAA15 CENPI XRCC1
GNPTAB RPRD2 MOAP1 GPRC5C BIRC6 SYNRG SLC2A3 DROSHA ZFYVE1 ING1 LYSMD4 TXNDC9 DCAF4 HSPA1B TMCC1 SLK BCORL1 RIPOR2 ENC1 COQ5 VANGL1 CYP26B1 MED7 DAB2IP FAM32A
TAF4 RBM15 LDLR MBD4 STX1A MSANTD4 SLC31A1 LMBR1L RIOK1 MAFG ATG3 ARFGEF1 ASF1B ARMCX2 C1D SYNGAP1 MRPS18C TMEM201 NSRP1 ZNF512 ANKRD17 FAN1 PPP2R2D SDF2 SOCS4
RAB11A DSCC1 CCHCR1 ABL2 WRAP53 RTKN2 SLC12A9 ICE1 ST20-MTHFS ZNF22 ORMDL3 RNF185 PXMP4 RSBN1L PNO1 PWWP2B MAD1L1 PLPP6 CMTM3 COA7 TCF7L1 CENPM LYPLA2 KMT2E LRSAM1
ZNF143 SMIM15 ADAMTS6 ANAPC2 CUEDC1 NKX2-5 ADGRD1 MAGEH1 ALDH3A2 ZNF24 FZD5 NOVA2 WIPI2 PBX1 CDIP1 DNAAF2 GABPB1 SNX5 THAP3 AQR MRPS27 TFB2M CPSF7 ATN1 RPP14
GNAZ CACTIN HUNK NKTR OXSR1 MLLT6 TBCCD1 SLC7A6 KLC4 CELF1 RNF19B GPSM2 RANBP9 ZDHHC6 SMAP1 GADD45A ELMO3 RIOX2 DNMT1 MESP1 CHMP4B ZNF526 NUP133 ZNF649 FAM43B
MRPL50 BAZ2A G3BP2 RAB11FIP1 RLIM LMNB1 RAPGEF2 MB21D2 BTF3L4 RMP64 CNBD2 SLAIN2 MAGEA11 TRIB1 GPATCH8 FOXK1 WDR48 ZNF580 SLC25A29 ENDOV LMO1 ULK1 PLCG1 IL4R GSKIP
MED21 SLC30A6 RCE1 CNNM2 RASGRF1 PPP2R5E SPRYD3 MAP3K9 MTREX SLC25A2 GGA2 PDGFB TAOK2 NUDT18 GPR161 CRNKL1 FBXO31 ZBTB34 EXOG CTR9 STX6 ZNF75A NIPBL UBR7 MVD
SGCA ZC3H18 PCNX1 SCAF8 SPEG EEFSEC POFUT4 SPSB3 IGHMBP2 TOR4A DGKD WNT5B CCDC93 NSD1 LIN7B PELI3 DIP2C PLK3 EIF3A NUDCD3 LASP1 RRP15 CCNL1 HSH2D MYNN
PTGES3 PIK3R1 GAS2L1 FLAD1 LHFPL2 LRCH3 AARS2 TAF15 CTPS1 MTFR2 GDAP2 RGMB UIMC1 ZSCAN18 KMT5B GPR39 GCNT1 NR2C2 UBQLN2 F2R HOXD9 INTS4 PMPCB TRIM39 ZNF146
NFKBID PER1 NKX3-1 MSX1 EPOR HMGXB3 CEP131 SUCO UACA CLDN12 NUP155 LGALS8 PITX1 SUGP2 GIT2 ZNF598 ZBED3 PDE6D TBC1D22A SF3A3 FBXO10 MASTL RASA3 SGTA PTPN21
ZNF696 LPIN1 CUL3 PHF3 SMC3 DHX16 MPHOSPH8 SHFL ESRRA SEC22A ATAD2 SLC6A9 TMEM268 COG4 VPS4B SPOP FDXR TRIM21 DUSP14 C11orf71 C9orf85 BCLAF1 UPF3B SLC29A2 RNGTT
GLT8D1 SCAF4 CCDC184 VGLL2 CRKL IL34 PPP1R37 TASP1 UBQLN1 TCEAL6 BRD9 TSPYL1 YEATS4 GTF2A1 USP20 FRMD5 SMAD7 DCUN1D3 ARHGEF26 ZNF639 PHF14 ABCB7 C19orf25 GTF3C2 FAM193B
ZPR1 REEP4 TSPAN14 E2F4 KCTD21 CAMSAP2 GATAD2B PHF21A ZNF436 NPPC

Gene list: AB-33-EM56_1uM
Dose=1uM (Novartis)
